# PROX1 (DataSet_01_06)

Organism: Homo sapiens
Source: KnockTF
Method: differential expression after knockdown or knockout of a transcription factor or cofactor; direction is not given

Most changed genes, in the source's order (500):
PLEKHA7 DDX43 PTH2R IL9 PDC OLFML2A MMP1 CCDC89 ART3 EFNB1 ABCC6P1 TMEM200A LHX8 SRMS OR7A10 LOC441454 FZD10 SLCO6A1 HTRA4 SYT4 PWWP3B RP1L1 CSRP3 NTS PSMA8
OR5K1 TCAM1P GJB2 INSM1 PTPRZ1 ADGRD1 RSPH1 ACOT12 IFI44L KRTAP3-2 H3C1 CPO MMP21 LINC02860 PRSS36 INSYN2A PCOLCE2 MYOT CCDC160 COLQ DGCR5 PCBP3 CHRNB4 PRDM9 OR5E1P
MNDA IFIT1 HCP5 STAT4 TDO2 CTAGE11P RGS4 ANKRD23 MX1 ODAD1 HS3ST6 CLEC4M DLX5 LOC440704 ANKLE1 VWC2 TRAT1 MAGEA11 GPR183 BLNK NOG ADH7 HSD11B2 CXCL3 PDE6C
SLC25A18 KCNA6 LOC284294 GTF2A1L GPR174 MYPN ADAM2 SOX30 ALDH1A2 GRK7 HCN3 CXCL13 ANKRD34C GNG8 CBLN1 DEFA4 RXFP2 MMP12 KCNJ2 ZNF415 SHISA3 TAS2R4 TIMD4 SDR9C7 NLRP10
IL6 SLC25A41 FSTL5 LILRP2 BCAR4 HMX2 CBLL2 MMP17 MYBPH PHGR1 DUSP9 CCR3 SALL1 HTR2C GUCA2A DPYS GLT1D1 LOC286359 CRIP3 LRRC10B EOMES MCF2L2 KRT5 SLC6A1 ZDHHC8BP
FABP3 ICAM5 ALX4 IGLL1 CCL24 CHAT KCNS3 NT5M CRB2 ADAMDEC1 C10orf55 GPR37 DCLK3 HP VAT1L FAM184B ANKFN1 TAGLN3 LIPG TMPRSS12 ITGA10 COXFA4L3 FXYD1 ATG9B VRTN
TNFRSF17 AZGP1 SELP LOC100132891 TMEM130 ALLC CCRL2 AGBL1 DRD3 OPALIN IQCF3 SLC19A3 CD72 AADAC GADL1 PDZK1IP1 GABRA2 MYH16 NOSTRIN KCNJ11 HPGDS CBFA2T3 BARX2 CYP4F3 FAM131B
HYAL4 IL17B EDDM3B ADAMTS14 RAPSN TAAR2 TCF15 GABRB1 SLC5A5 PPDPFL S100G CFAP52 CXorf58 ZNF280A DPY19L2P4 SERPINA4 APLNR XAGE3 TPH2 PHOX2B TLX3 CCDC83 TMEM163 OMD CCDC69
STARD5 SLC35F4 AKR1D1 LIPJ COMP OSR2 RPE65 EGF RBP2 MYH2 BANF2 XKR7 OR10J1 SPATA46 MT4 SPIC GALP GALNTL6 FOXE3 CLEC12B DYDC1 LOC340017 STAC2 PXDNL HSF5
WNT10B B3GALT2 SPMIP2 CGA APOA2 HYAL6P SPAG6 CCDC87 CNFN REN PPP4R3C KCNK16 PDZD9 CWH43 TRH TMEM179 ZNF154 LOC100294362 RP1 APCDD1 ASZ1 ABCG8 EEF2KMT DPEP2 TMEM71
UMODL1-AS1 ZNF549 WNT8B TSPYL6 SMTNL1 MMP13 RBPJL CRLF1 DNER CD38 CECR7 ROR2 OTOS DUSP2 TSGA10IP CACNA2D2 TG EMP3 CXCL17 A1BG-AS1 PPBP BMP5 LCN1 NDP PRSS35
ATP6V0A4 DMRTB1 UMODL1 SPNS3 FREM2 NHSL2 PGBDF LRRTM1 ITIH2 GABARAPL3 PEBP4 GAL3ST3 AZU1 LCN15 APLN ROPN1B PNPLA1 ID2B HES6 CRISP3 SPMIP8 TAFA4 FRRS1 ATRNL1 CRYAB
MPZL2 PRDM7 NKAPP1 FAM167A-AS1 ZNF750 RASGEF1B NEBL RAC3 ZMYND10 PKD2L2 CRYGC GOLGA7B TMEM207 KLK6 FAM99B GNAT3 MEPE H2BC1 TMEM79 EPHA6 GOLT1A B4GALNT2 IRS1 REEP6 RSPO1
DUSP21 FGF10 TESC RAG1 ISM1 LOC286367 ANO1 H2BC14 CTF1 FLJ39080 CRNN CCR7 KRTAP4-3 SCGB3A1 LEKR1 ADGRB2 CDA BRDT LYPD3 DRD1 CPB2 FIGLA ZNF575 GAL3ST4 VSTM1
C1orf105 GRIN2A RFPL1 ZBED2 DEFB1 HBZ NELL2 NPVF DYNLRB2 INAVA IL21 KRTAP4-1 CFAP299 GALNT8 YPEL4 BFSP2 TCF24 RPL3L LOC389247 LOC1720 NLRP14 TAS2R39 CXCR5 KCNB2 P2RY2
LOC283194 DNAJB7 SPEM2 LOXL1 GOLGA6A HSD11B1 IGFBP1 SLC24A2 SSC5D RDH16 TUBA8 RAB40A NR2E1 G0S2 CLIC6 RNF215 SPATA1 NEUROD6 TEX55 CHIT1 LOC283731 STMN2 TPSG1 GPBAR1 KRTAP3-3
SCUBE1 FLACC1 KLRC3 PRAME ZFP2 TMEM176B NTM PFKFB1 CD1E HPR WDFY4 ANP32D NLRP3 HOXD11 LOC284578 B3GALT1 ZNF474 ABCA4 ASCL3 CNTN4 RBP3 ZSWIM4 CNTN1 CHRM2 GALR1
FLG2 CCDC54 DNAJB13 IL20RB NEU2 NSUN7 C20orf144 NPY6RP NTN3 AQP10 C9orf57 OR5P3 TULP2 GNGT2 CAGE1 SV2C KCNJ1 HBE1 HFM1 LYZ PRDM14 PLAAT5 MEFV LOC100268168 IGFBPL1
WFDC1 DMRTA1 RGS10 MB DUSP23 WFIKKN1 LINC01600 GARIN1B IDO2 DNASE1L2 LOC440028 C6orf15 LINC01588 KIF24 LOC646903 SERPINB4 MYO18B LRRC31 HOXC8 SLC47A2 PPY2P GPR19 UMOD TNNI3 CCDC102B
FGF17 LIX1 FAT1 SLC34A2 ZNF572 CST9 PHF21B SPMIP6 MYOM2 LPAR2 DEFB132 C19orf18 CCL25 IL22RA2 ALOX15 HBD CTSG EPB42 DGKB PI16 KCNS1 ANO8 PTPRT HAS1 DBIL5P2
